Organism: Homo sapiens
Source: Harmonizome dataset LINCS L1000 CMAP CRISPR Knockout Consensus Signatures
Set type: gene perturbation
Association: gene-gene associations by differential expression of gene A following perturbation of gene B
Measurement: gene expression by L1000 assay

Increased expression (250):
DNAJA3 CXCL9 MAP7 CXCL10 HSPB1 HOPX TNS3 TIMM17B TSPAN13 NPY1R COPS7A GSTA1 CXCL11 KRT7 SLC38A1 TNNT1 GPX3 TIMP3 NPTX2 SGK1 VCAM1 FN1 C1QA TCTA PHACTR2
CA2 C1QB TSPAN12 NEAT1 KLHL41 CD36 SPINK2 SMPDL3A MIR22HG FGG RND3 NOTCH2NLA PEG10 DUSP5 PLEKHM1 DHRS2 OSBPL10 TSC22D2 AZGP1 KLF2 RAP1GAP2 CDC34 TTN CALML5 REXO2
IL32 GUCY1A1 WDR13 CREB1 RGS16 SPARCL1 MAP3K7CL MB HSD17B2 ZNF91 PXDC1 HSPB8 CRIP2 GBP1 PSCA SH3BGRL PLA2G2A CILP ENO3 ZNF512B DSE UBA1 SERPING1 TGFB1 ENPP1
PDGFC CCL19 IDO1 CPB1 DAPK1 TNNI2 TNNC1 TMEM165 NPY RAD23A NDFIP1 MN1 IL18 CKM PCDH17 PTK2B DYNLL1 BAD ORC1 MLF2 KRT18 SLC39A6 ACTA1 RFTN1 SPRED2
AMOTL2 ABHD3 HSPA1A WASL SGCE PDLIM5 RGS13 TFEC GPX1 EZR OBSL1 FABP4 MTA1 USO1 COL11A1 RHOB MYOT DGKZ TBC1D9 CAPN2 IRAK1 PCK1 CTSD CYB5A TRMT11
AREG FXYD6 ZNF160 BCAP31 ELF4 PLK2 ANXA10 APOC1 SCAF4 CLIC2 APOA1 ADH1B RBPMS ABHD17A TRMT112 ABCB6 LDOC1 H1-2 ARHGAP29 GALNT14 DEPP1 NUPR1 ECM1 SLITRK5 TNNI1
MYH3 PPP2CB SOD2 BHMT2 RBM47 CD40 NUAK1 CP HHEX SNX3 FHL1 RHOD IMPA2 PON3 MYOZ2 CGA GSAP SH3BGRL3 CNOT7 EIF5 KRAS RARRES2 KCNS3 MYL2 CRHBP
NOTCH1 RHOBTB3 COL4A3 MGRN1 BANP DCAF6 CLU MEST EXT1 MYL1 PLXNA2 TIMM13 PLCXD1 REEP1 KRT8 PLXNC1 HMGCS2 PEA15 CYP2C8 PRKCZ COXFA4L2 P3H2 CADM1 CRIP1 G6PD
YTHDF1 MYBPC2 IL6R TIMP1 MTCL1 UNC50 ATP8B1 NR4A1 NADK HSPA14 CD63 UGT2B28 TENT4A CRP PTP4A3 ARPP19 ASPN STK26 NOTCH2 PLXNB2 SLC35A2 CUX2 FIS1 CLEC3B SKIC2
PRSS8 TM4SF1 DDX39A U2AF2 PRMT3 ALDH8A1 FAM13A BCAT2 ACTN4 TMEM134 UQCR11 ATG101 CSRP3 PLPP1 PCMTD2 LOXL1 TENM3 FMO3 BMP2K CCL8 CD164 ACTC1 ATP13A3 GKN1 FBXW12

Decreased expression (249):
LCN2, CXCL5, ADO, PRKCA, TCN1, MAP2K6, OLFM4, PRAME, CXCL8, CXCL1, SSBP2, NELL2, MMP12, SRC, ACTA2, S100A9, RCAN1, MGP, MAL, DPEP1, TMC5, NTS, ALDH1A3, DEFB1, IFITM1,
NT5E, RAMP1, LRRN3, S100B, ALOX5AP, CHRNA3, RARRES1, SLC5A6, GPM6B, PNMA8A, ELF3, DDX11, RNASET2, CEACAM5, PTGES, AOC1, DHRS3, ATP10B, VCAN, TESC, MUC4, PTCH1, BMP4, FAR2, COCH,
HOXB7, ERAP2, MDK, IFITM2, ATXN1, ASRGL1, PI3, ALDH5A1, MX1, WNT5A, CEMIP, MAB21L2, TREM1, S100A12, SRGN, TMX4, IL2RG, NQO1, BHLHE41, PCDH9, IFI6, S100A7, PLIN3, CFI, ADD3,
SERPINB9, CD1A, PSAT1, COL5A2, GABRP, SLC39A4, CD48, CXCL3, CLC, ALDH1A2, AKAP12, DEFA5, DIP2C, PAMR1, MT1X, ENTPD1, HEPH, COLEC12, MNDA, TRIM29, SLC6A14, CA12, SPRR3, PCOLCE, CTSZ,
LEF1, ACTG2, NID2, CLEC11A, STT3A, RNF144A, IKZF1, KLK10, CARMIL1, ZNF318, CD3E, RAB25, ANP32B, CD2, DEFA6, REG1A, CD3D, CAMK2N1, CALB1, DDIT4, OSR2, HSP90B2P, HLA-DQA1, RRS1, CDH17,
ITGB3, PPBP, HLA-DRA, LY6D, MAOA, MUC5B, OLFML3, CTSG, IVNS1ABP, FOXC1, RCBTB2, CRELD2, PDCD4, ESD, EGR2, HLA-DRB1, EIF2S3, SLA, CSGALNACT1, SMARCA1, SEMA4G, SFRP1, FAM171A1, FGF1, UCHL1,
BACE1, DHRS9, CSTA, LAMP3, OPHN1, WWOX, CCL22, IGBP1, ANXA1, AGTPBP1, CYFIP2, HOXC6, FABP5, C14orf132, CD1B, GPR183, ACP6, REG1B, FEZ1, BPHL, STC1, DDR2, LTBP1, CENPE, STIMATE,
RNASE6, TUBB2B, EYA2, GCA, FERMT1, ZNF423, BPI, STAT3, MMD, FBP1, LAMA4, LTF, DKK1, NID1, DDAH2, CD96, WFDC2, SERINC5, KCNJ2, SASH3, SOX10, CLTB, TUBB2A, MS4A3, GALNT12,
S100A8, MUC13, SEMA4D, STAT5A, RGS10, SLC12A2, CD1C, LCK, FA2H, SPA17, LGR5, FCGBP, RELN, MMP10, HSPA2, LGALS13, SRPX, ABCG2, ARHGAP15, IGFBP2, PKP4, ADK, SLC47A1, LRP4, PHOX2B,
SYT1, NRN1, SERPINB4, LCP1, LAMC2, FRG1, PRPF4, GCNT3, MTARC1, TM6SF1, EPS8L3, CEACAM1, SELENBP1, B3GNT2, MME, SRPX2, SAP18, NPHS2, INAVA, HSPD1, DLGAP5, PER2, AUTS2, LAMP5

Gene set: ATIC
5-aminoimidazole-4-carboxamide ribonucleotide formyltransferase/IMP cyclohydrolase. This gene encodes a bifunctional protein that catalyzes the last two steps of the de novo purine biosynthetic pathway. The N-terminal domain has phosphoribosylaminoimidazolecarboxamide formyltransferase activity, and the C-terminal domain has IMP cyclohydrolase activity. A mutation in this gene results in AICA-ribosiduria. [provided by RefSeq, Sep 2009] (NCBI Entrez Gene Database, 471)
Link: https://ncbi.nlm.nih.gov/gene/471
